Oxybutynin-230 mg/kg in Water-Rat-Heart-1d
Rattus norvegicus, Enrichr library DrugMatrix

Set type: genes differentially expressed in rat or human cells and tissues after a compound
Resource: https://ntp.niehs.nih.gov/drugmatrix/

Up-regulated or higher (275):
Hnrnpm, Cidea, Marcks, Ndrg4, Rpl6, Rac1, Cnn1, Tspan3, Mmp2, Pck1, Dapk1, Pnp, Ccng1, Popdc2, Phlda3, Akr1c14, Bhlhe41, Sparcl1, Nupr1, Rbbp7, Baat, Cnn3, Col1a1, Tagln, Myh9,
Vps51, Postn, Fkbp1a, Pdlim1, Ptgis, Cnp, Sdhd, Selenof, Tob2, Chst10, Gclm, Ppp1cb, Lum, Armcx2, Dusp7, Cdc50a, Mgp, Hipk1, Uqcrc2, Tmed9, Wdr13, Cp, Plat, Vsig10, Nid2,
Myadm, Pabir1, Bgn, Gnao1, Itga8, Sf3b2, Btbd1, Flna, S100a4, Use1, Fahd2a, Sec22b, Casq1, Scn4a, Tmed10, Retsat, Inhbe, Gpx8, Nnat, Zfp410, Brox, Psmc1, Mtus1, Nedd8, Col6a3,
Hrg, Gem, Col14a1, C1qc, Clu, Ghdc, Tpm2, Mxd4, Dgat2, Sparc, Ltbp4, Dstn, Jam2, Sorbs2, Ca3, Fat1, Fibin, Pnpla2, Ldb3, Eif5, Gdi2, Ndfip1, Nptxr, Eln, Tacr1,
Adora3, Lrp1, Ndel1, Fblim1, Hnrnpk, Tspan12, Cd48, Ppp1cc, Ankrd13c, Anxa5, Pecr, Plod2, Apoe, Acta1, Zfp330, Arf4, Lhfpl6, Col5a1, Rps15, Col18a1, Alas1, Klhl41, Ddx54, Sulf2, Copa,
Cbfb, Per1, Ankmy2, Ifngr1, Wars1, Afg3l2, Csrp1, Gpr21, Vim, Depp1, Fbln5, Itgb1, Rhoa, Dnpep, Hmgn1, Pdlim3, Hnrnpa1, Snrpel1, Nrep, Glod5, Dkk3, Atp1b1, Nek7, Gask1b, Tgm2,
Tcp1, Rhoc, Tnfsf12, Asxl1, Ndufaf8, Gpx3, Pdia3, Snx33, Gda, Atp6ap2, Notch2, Cfl1, Lamb2, Pxylp1, Vdac2, Ivns1abp, Tagln2, Stt3b, Sln, Pcolce, Phb2, Snx3, Ap2m1, Rarres2, Sytl2,
Ucp1, Myh11, Enc1, Tie1, Ldhal1, Tgfb3, Canx, Tuba1b, Ube2b, Msln, Ccn3, Pmp22, Tpm4, Bri3, Tmem134, Cebpd, Tsen34, Sfrp2, Mrfap1, Gpc1, Thbs4, Actn2, Gstp1, Tyrobp, Rmnd5a,
Col4a5, Papss1, Rps19, Mrps16, Fhl1, Rnase4, Aoc3, Rpsa, HIAT1, Tppp3, Tmem50a, Akr1b1, Pccb, Cdipt, Rbp1, Copz2, Anxa1, Laptm4b, Sec31a, Rtn1, Herpud1, Clic2, P4hb, Ltbp2, Mfap5,
Tmed2, Mgat3, Rpl23, Scn7a, Nlgn2, Cd36, Cd63, Abi3bp, Ldha, Casq2, Med1, Trappc2, Mrps23, Sdcbp, Cxxc5, Selenop, Spats2l, Igfbp5, Rin2, Mfn2, Rps6, Srsf11, Emc10, Fgl2, Hmga2,
Dusp2, Atp5mc3, Rack1, Fstl1, Gfpt2, Penk, Cops4, Slc26a8, Uba2, Dcn, Loxl1, Wls, Cryab, Ccdc80, Capn15, Ubr5, Cav1, Rpl10, Zfp36l2, Htra1, Cavin1, Vps25, Tceal9, Banf1, Nedd4

Down-regulated or lower (324):
Mrpl16, Sh3bgr, Acot13, Hhatl, Gja1, Psme4, Cisd1, Slc35f5, Smtn, Pxmp2, Echs1, Pcsk6, Hcfc1r1, Myl3, Smyd2, Hspe1, Ndufb7, Eif2s1, Babam2, Slc25a3, Fam162a, Sar1b, Dennd5a, Clpx, Idh3g,
Cops9, Acadvl, Ddi2, Arid2, Timm8a1, Mavs, Qki, Mrpl28, Hibadh, Ufsp2, Cd74, Ptp4a3, Coq3, Manf, Coq10a, Slc12a7, Eci3, Mrpl27, Tnni3, Doc2g, Gnb1, Acaa2, Kcna2, Ybx1, Lamtor4,
Rab11b, Cox14, Ndufb10, Grpel1, Cmbl, Cox10, Cox8b, Pdrg1, Aifm1, Bola3, Churc1, Ndufb8, Itgb1bp2, Mif, Atp5f1c, Phospho1, Hacd1, Ndufa10l1, Bnip1, Mylk3, Ndufa3, Itga7, Rps11, Fth1, Tmem82,
Uqcc1, Micos10, Atp5po, Pts, Napa, Hadh, Rhot1, Ibsp, Kmt2b, Araf, Csde1, Crat, Rnf7, Kansl2, Acadm, Trak2, Slc25a20, Dmac1, Txlnb, Ppp1r14c, Ppp1r3c, Stmp1, Ola1, Tle5, Rab11fip5,
Pklr, Tfrc, Usp28, Aldh6a1, Msrb1, Fbxo6, Lix1l, Emc2, Polr2c, Ppa1, Sert1, Ctnnal1, Macrod1, Lias, Psmb3, Rab29, Cycs, Sdhb, Timm17a, Mrpl21, Ehd4, Sptbn1, Immt, Spink8, Sod1,
Uqcc2, Schip1, Eif3h, Arhgap21, Bckdhb, Tpm1, Tcf4, Fhl2, Abhd18, Tbca, Brd2, Mrpl30, Ldaf1, Rpl29, Rpl12, Atp5mc1, Fbxw5, Fads3, Ehd2, Urod, Egln1, Cavin3, Sccpdh, Tpt1, Pgam1,
Isg20l1, Mdh1, C1h19orf81, Vegfa, Slc4a3, Mrps35, Hspb6, St3gal6, Eef1b2, Mcee, Mmp14, Ugp2, Rps17, Dohh, Nnt, S100a1, Mrps24, Ntmt1, Tmem11, Pacsin3, Cox17, Park7, Cdk19, Ciapin1, Ywhah,
Nudt3, Gpsm1, C20h6orf136, Pmm2, Egln3, Dram2, Mrps18b, Mrps14, Tmem256, Mfn1, Sgcb, LOC690109, Acads, Oxa1l, Lynx1, Trim63, Abca1, Guk1, Atp5f1a, Ndufs2, Sae1, Tcp11l2, Gatad2b, Ostf1, Cox7b,
Psma4, Zfp180, Ndufv2, Uqcrh, Smad5, Rps10, Psmb7, Trnt1, Actr10, Eif2s2, Coq7, Hspa5, Rab3a, Fech, Obscn, Itm2c, Atp5mf, Pln, Cisd3, Pkp2, Dhrs11, Amfr, Atp5mc2, Mrpl9, Got2,
Fam120a, Mrpl45, Prdx2, Vdac3, Gipc2, Etfb, Lrpprc, Rps20, Rpl39, Arl8b, Slc16a1, Gadd45gip1, Nit1, Coa5, LOC685548, Ivd, Ywhag, Rbm39, Rangrf, Rasl10b, Pdk1, Fh, Fabp4, Vegfb, Hrc,
Mtx2, Cs, Retreg1, Timm10, Mrpl15, Nexn, Rgs5, Ckm, Ndufb5, Nap1l4, Cdv3l1, Efnb3, Acat1, Luc7l2, Lamtor2, Bsg, Higd2a, Nipsnap1, Cox6a2, Fitm2, Puf60, Cox7a2l, G0s2, Casp7, Tcea3,
Mrpl41, Sesn1, Mtch2, Mrps9, C1qbp, Hadhb, Mcrip2, Ca14, Wsb2, Psmd11, Suclg1, Tmem14c, Samm50, Fmc1, Ldhd, Hbs1l, Naxe, Ankrd9, Trap1, Cavin2, Mrpl42, Podxl, Popdc1, Ndufs7, Trim72,
Mrps25, Hccs, Sirt5, Agl, LOC312678, Tnfrsf12a, Cuta, Iqsec2, Rps3a, Fitm1, Mrpl18, Col6a1, Selenow, Phpt1, Eif3g, Rpl32, Acadl, Rrad, Apoo, Ldhb, Tmem147, Tsc22d1, Cox5a, Tmem126a
